Set: Tucatinib_SNU-1
Species: Homo sapiens
Database: Harmonizome dataset Tahoe Therapeutics Tahoe 100M Perturbation Atlas
Description: Tucatinib perturbation in SNU-1 cell line (Tahoe Therapeutics)
Set type: drug perturbation
Association: gene-drug perturbation associations by differential expression of gene following drug perturbation
Measurement: gene expression by RNA-seq

Increased expression (100):
- HDAC9 (histone deacetylase 9)
- EZR (ezrin)
- EEF2 (eukaryotic translation elongation factor 2)
- CITED2 (Cbp/p300 interacting transactivator with ED-rich tail 2)
- PDE4D (phosphodiesterase 4D)
- RPL3 (ribosomal protein L3)
- DSCAM (DS cell adhesion molecule)
- EML4 (EMAP like 4)
- PPP3CA (protein phosphatase 3 catalytic subunit alpha)
- POTEF (POTE ankyrin domain family member F)
- ITGB1 (integrin subunit beta 1)
- TXNIP (thioredoxin interacting protein)
- RPL4 (ribosomal protein L4)
- RBM25 (RNA binding motif protein 25)
- PABPC1 (poly(A) binding protein cytoplasmic 1)
- HSPA8 (heat shock protein family A (Hsp70) member 8)
- TXNRD1 (thioredoxin reductase 1)
- TJP1 (tight junction protein 1)
- ZNF608 (zinc finger protein 608)
- ZNF292 (zinc finger protein 292)
- PDGFC (platelet derived growth factor C)
- SLC38A2 (solute carrier family 38 member 2)
- ADAM10 (ADAM metallopeptidase domain 10)
- PLK2 (polo like kinase 2)
- LOC112694756 (uncharaterized LOC112694756)
- HNRNPA1 (heterogeneous nuclear ribonucleoprotein A1)
- GOLGA4 (golgin A4)
- RTN4 (reticulon 4)
- USP47 (ubiquitin specific peptidase 47)
- PPP1R15A (protein phosphatase 1 regulatory subunit 15A)
- PRRC2C (proline rich coiled-coil 2C)
- PRPF38B (pre-mRNA processing factor 38B)
- ADAM9 (ADAM metallopeptidase domain 9)
- LONRF2 (LON peptidase N-terminal domain and ring finger 2)
- SPTAN1 (spectrin alpha, non-erythrocytic 1)
- KMT2E (lysine methyltransferase 2E (inactive))
- LUC7L3 (LUC7 like 3 pre-mRNA splicing factor)
- MKLN1 (muskelin 1)
- NAMPT (nicotinamide phosphoribosyltransferase)
- TMSB4X (thymosin beta 4 X-linked)
- CRY1 (cryptochrome circadian regulator 1)
- YAP1 (Yes1 associated transcriptional regulator)
- SLMAP (sarcolemma associated protein)
- HSPA9 (heat shock protein family A (Hsp70) member 9)
- DHX9 (DExH-box helicase 9)
- AMOTL2 (angiomotin like 2)
- SRRM2 (serine/arginine repetitive matrix 2)
- MATR3 (matrin 3)
- DIAPH1 (diaphanous related formin 1)
- PICALM (phosphatidylinositol binding clathrin assembly protein)
- ZC3H11A (zinc finger CCCH-type containing 11A)
- BRD2 (bromodomain containing 2)
- COPA (coat protein complex I subunit alpha)
- HNRNPM (heterogeneous nuclear ribonucleoprotein M)
- ECPAS (Ecm29 proteasome adaptor and scaffold)
- ARIH1 (ariadne RBR E3 ubiquitin protein ligase 1)
- ANXA1 (annexin A1)
- NBAS (NBAS subunit of NRZ tethering complex)
- WAC (WW domain containing adaptor with coiled-coil)
- FUBP1 (far upstream element binding protein 1)
- TBK1 (TANK binding kinase 1)
- DHX15 (DEAH-box helicase 15)
- JUN (Jun proto-oncogene, AP-1 transcription factor subunit)
- SHC1 (SHC adaptor protein 1)
- CRIM1 (cysteine rich transmembrane BMP regulator 1)
- SON (SON DNA and RNA binding protein)
- ATOSA (atos homolog A)
- UBA6 (ubiquitin like modifier activating enzyme 6)
- H1-4 (H1.4 linker histone, cluster member)
- TBC1D15 (TBC1 domain family member 15)
- RLF (RLF zinc finger)
- SMC3 (structural maintenance of chromosomes 3)
- AHCYL2 (adenosylhomocysteinase like 2)
- GFPT1 (glutamine--fructose-6-phosphate transaminase 1)
- SAMD4A (sterile alpha motif domain containing 4A)
- NCOA2 (nuclear receptor coactivator 2)
- ZFAND3 (zinc finger AN1-type containing 3)
- ROCK1 (Rho associated coiled-coil containing protein kinase 1)
- DYNC1H1 (dynein cytoplasmic 1 heavy chain 1)
- RANBP2 (RAN binding protein 2)
- EIF4A1 (eukaryotic translation initiation factor 4A1)
- RSRC2 (arginine and serine rich coiled-coil 2)
- CEP85L (centrosomal protein 85L)
- MAP3K8 (mitogen-activated protein kinase kinase kinase 8)
- FAM91A1 (family with sequence similarity 91 member A1)
- PTBP2 (polypyrimidine tract binding protein 2)
- PLCE1 (phospholipase C epsilon 1)
- NUP58 (nucleoporin 58)
- RAB18 (RAB18, member RAS oncogene family)
- CCNL1 (cyclin L1)
- BZW2 (basic leucine zipper and W2 domains 2)
- BRD4 (bromodomain containing 4)
- RIOK3 (RIO kinase 3)
- SF3B1 (splicing factor 3b subunit 1)
- PCBP2 (poly(rC) binding protein 2)
- TP53BP1 (tumor protein p53 binding protein 1)
- HNRNPA3 (heterogeneous nuclear ribonucleoprotein A3)
- LATS2 (large tumor suppressor kinase 2)
- CSF1 (colony stimulating factor 1)
- IGF1R (insulin like growth factor 1 receptor)

Decreased expression (100):
- PTMA (prothymosin alpha)
- GAPDH (glyceraldehyde-3-phosphate dehydrogenase)
- RBMS3 (RNA binding motif single stranded interacting protein 3)
- BMP10 (bone morphogenetic protein 10)
- CPED1 (cadherin like and PC-esterase domain containing 1)
- TPT1 (tumor protein, translationally-controlled 1)
- AHNAK (AHNAK nucleoprotein)
- B3GALT1 (beta-1,3-galactosyltransferase 1)
- VCL (vinculin)
- SCD (stearoyl-CoA desaturase)
- IMMP2L (inner mitochondrial membrane peptidase subunit 2)
- PRELID2 (PRELI domain containing 2)
- NFAT5 (nuclear factor of activated T cells 5)
- NPAS2 (neuronal PAS domain protein 2)
- CCND1 (cyclin D1)
- CAMKMT (calmodulin-lysine N-methyltransferase)
- AGAP1 (ArfGAP with GTPase domain, ankyrin repeat and PH domain 1)
- HSP90B1 (heat shock protein 90 beta family member 1)
- HSPA5 (heat shock protein family A (Hsp70) member 5)
- EFNA5 (ephrin A5)
- INTS6 (integrator complex subunit 6)
- NFE2L2 (NFE2 like bZIP transcription factor 2)
- FOXP1 (forkhead box P1)
- GLI3 (GLI family zinc finger 3)
- RPS8 (ribosomal protein S8)
- MTHFD1L (methylenetetrahydrofolate dehydrogenase (NADP+ dependent) 1 like)
- TNFRSF11B (TNF receptor superfamily member 11b)
- RPL35A (ribosomal protein L35a)
- CALM2 (calmodulin 2)
- TAS2R14 (taste 2 receptor member 14)
- NAV2 (neuron navigator 2)
- ENO1 (enolase 1)
- RPL9 (ribosomal protein L9)
- GBE1 (1,4-alpha-glucan branching enzyme 1)
- CACNB4 (calcium voltage-gated channel auxiliary subunit beta 4)
- RFC3 (replication factor C subunit 3)
- RPL34 (ribosomal protein L34)
- PDE7B (phosphodiesterase 7B)
- GLI2 (GLI family zinc finger 2)
- PARD3 (par-3 family cell polarity regulator)
- NBEA (neurobeachin)
- HJURP (Holliday junction recognition protein)
- NEBL (nebulette)
- ARL6IP1 (ARL6 interacting reticulophagy regulator 1)
- SDK1 (sidekick cell adhesion molecule 1)
- MKI67 (marker of proliferation Ki-67)
- INPP4B (inositol polyphosphate-4-phosphatase type II B)
- KIAA1958 (KIAA1958)
- ASPH (aspartate beta-hydroxylase)
- NFIA (nuclear factor I A)
- GNB1 (G protein subunit beta 1)
- ZMYND8 (zinc finger MYND-type containing 8)
- RPLP1 (ribosomal protein lateral stalk subunit P1)
- ACTG1 (actin gamma 1)
- DLG1 (discs large MAGUK scaffold protein 1)
- S100A4 (S100 calcium binding protein A4)
- LCORL (ligand dependent nuclear receptor corepressor like)
- RPS24 (ribosomal protein S24)
- RPL31 (ribosomal protein L31)
- DENND1A (DENN domain containing 1A)
- SCFD1 (sec1 family domain containing 1)
- EHBP1 (EH domain binding protein 1)
- WSB1 (WD repeat and SOCS box containing 1)
- TTC28 (tetratricopeptide repeat domain 28)
- TTC3 (tetratricopeptide repeat domain 3)
- CUX1 (cut like homeobox 1)
- RAD51B (RAD51 paralog B)
- GCNT1 (glucosaminyl (N-acetyl) transferase 1)
- RPL19 (ribosomal protein L19)
- AEBP2 (AE binding protein 2)
- CAMK1D (calcium/calmodulin dependent protein kinase ID)
- SMYD3 (SET and MYND domain containing 3)
- UNC13A (unc-13 homolog A)
- RPL23 (ribosomal protein L23)
- RAD18 (RAD18 E3 ubiquitin protein ligase)
- MINDY2 (MINDY lysine 48 deubiquitinase 2)
- CRPPA (CDP-L-ribitol pyrophosphorylase A)
- CYB5B (cytochrome b5 type B)
- GARS1 (glycyl-tRNA synthetase 1)
- S100A6 (S100 calcium binding protein A6)
- CLIC4 (CLIC family member 4)
- RACK1 (receptor for activated C kinase 1)
- RPL37A (ribosomal protein L37a)
- AKAP12 (A-kinase anchoring protein 12)
- RPL36 (ribosomal protein L36)
- KDM4B (lysine demethylase 4B)
- PDE4B (phosphodiesterase 4B)
- ENOX1 (ecto-NOX disulfide-thiol exchanger 1)
- DPYD (dihydropyrimidine dehydrogenase)
- TM4SF1 (transmembrane 4 L six family member 1)
- EGFR (epidermal growth factor receptor)
- FNDC3B (fibronectin type III domain containing 3B)
- SLC5A3 (solute carrier family 5 member 3)
- PRSS23 (serine protease 23)
- CEP350 (centrosomal protein 350)
- GPATCH8 (G-patch domain containing 8)
- PRUNE2 (prune homolog 2 with BCH domain)
- UBE3C (ubiquitin protein ligase E3C)
- SMC4 (structural maintenance of chromosomes 4)
- TBC1D22A (TBC1 domain family member 22A)
